Set: BRD-K56032186
Species: Homo sapiens
Database: Harmonizome dataset LINCS L1000 CMAP Chemical Perturbation Consensus Signatures
Set type: small molecule perturbation
Association: gene-small molecule associations by differential expression of gene following small molecule perturbation
Measurement: gene expression by L1000 assay

Increased expression (272):
FEZ1, MMP17, PIM2, SERINC3, ALOXE3, UBB, CADM3, TMSB10, SULT4A1, SPCS3, HLA-G, ADAMTS8, PDZD7, SOCS2, ALAS2, THAP3, SPON2, GP9, TIMM22, TBC1D30, IFI27, ANKRD40, HAAO, ARR3, SPINT3,
ASPA, CASP1, EPB42, IFITM1, PTGDS, HBD, VWA7, KCNMB4, ROBO4, NCDN, LAX1, IL33R, IFIT3, IER2, HSPA1A, TRAIP, SYT1, BUD23, ZNF8, DLX2, GNPDA1, KIR3DL3, GEMIN7, LAMC3, CACNA2D3,
NAT8B, CPA4, E2F1, GDF2, GFRA3, PTGER4, BLK, ATG3, PSMC3IP, RBM22, OCRL, ZNF419, NELL1, IP6K2, FXR2, CSF3, HYAL4, LIM2, CYP4F2, TSEN34, DRD2, HBQ1, ZNF329, TYRP1, GNB1,
SNCA, SAR1A, CD2BP2, PPP1R15A, TRIM62, ZFR2, CDK17, C5orf22, RAB35, KLF1, CXCR2, PLEKHA4, BTN2A3P, ZNF134, NCBP3, HBBP1, ADGRE3, TMEM140, CCDC9, RASSF1, IFI6, MRPL44, FAM182A, MEOX1, AHSP,
TEX28, SLCO4C1, TFAP2A, CHPF, TRIM37, TSKS, ACTL7A, MIIP, HEYL, SUPT4H1, FAM131A, KRT9, BCAT2, LILRA3, TXNL4B, MEST, TAC1, GRM4, GPR50, KLRK1, ARPC3, EIF1, PRRG3, BMP8B, ADM2,
PDIA3, FCGR3B, RTF2, HSPA12A, SNRK, CYP1A1, TARP, BEST1, LY6G6C, CD244, TNN, ASCC3, NDUFS6, ABLIM3, CRABP2, CD160, RAE1, SPAM1, LGALS2, HABP4, SOD3, CPA2, MAFF, NGFR, KCNA10,
FBXO2, GNRH2, PCDH12, DYNC1LI1, REPS2, CES1P1, LMTK1, KLRD1, TAGLN3, CDH7, NKG7, MADCAM1, ZNF544, PRM1, NDEL1, VRK3, TREX2, MVK, GBA3, SLC68A1, GBX1, LOC283683, TYR, CIB2, SAP18,
FRZB, SEMA4C, GMPR, MASP1, NEFH, MRM3, GATA1, HMCES, SPRY4, ZNF264, TRPV5, CRISPLD2, EPHA7, KLHL18, LMAN1L, FARS2, SEZ6L, MAST1, RASL11B, LTBP4, PRKCB, VPS11, GNLY, SELP, HOXD9,
GPM6B, PRPH, ALDH4A1, GRK1, CNPPD1, BCL2L1, CHRNE, PLEKHO2, PPFIA3, SCN10A, AP2S1, CNTN6, RAMP2, UBE2S, BST2, PSPC1, SCNN1D, PNMA1, OTOR, IL18BP, MCUR1, DVL2, ADGRA2, YPEL1, PRM2,
SNCG, H3-3B, ABCB1, GPR137B, LAMP5, IP6K1, RAB11FIP5, CPNE6, SV2C, MYO1F, IFT25, PSME1, TRHR, FGF23, CCNJL, NDUFA3, DRD5, SDHAP1, ECE2, HOXC13, ARPC5L, PCDHA10, FMNL1, PHC2, ERP29,
NPPA, HAGH, DMTN, ADIPOR1, CPNE7, ECHDC2, NHLH1, RBFOX1, TENT5C, TRIM58, TLL2, OGN, HBZ, TMEM41B, NOVA2, TUBB1, GLYAT, C22orf31, CIDEA, SLC6A11, PTH1R, DKK4

Decreased expression (225):
ZNF395, PSMG1, GGA2, SNX13, EHF, TERF2, OSBPL3, GJA1, PFN2, PLEKHS1, E2F5, ACTR1B, TSEN2, PKM, IKBKB, PRRX1, TRAF3, RGS13, ORC2, FNDC3B, PCBP2, TMEM231, DNAJC10, CTSB, SYNJ2,
RSU1, GPHN, CIB1, ARHGEF6, SNX7, IPO9, IGFBP3, NEIL1, DIP2C, TCF4, RAB3GAP2, ECHDC1, AGL, ABCB7, USP34, RUFY3, CHD9, WDR59, PURA, SDC2, STX4, STEAP3, SAV1, ELK4, PPFIBP2,
SCMH1, PODXL, ZNF43, ACYP2, OXTR, PPP1R3C, RFTN1, PAN2, SMARCA1, ABCA1, CAAP1, TREM1, LTBP2, SLC1A1, SERPINB5, SETD5, ANKRD6, AKAP1, RASA2, LOX, DARS1, KATNIP, IPO7, TBC1D8B, ITPR1,
LMO7, LMAN1, ARL4C, CTSZ, MAP3K2, UBASH3A, PTPRF, IKBKE, TYK2, IPO5, TFCP2L1, ZNF195, GSPT2, CCNT2, VPS54, RPL27A, UBXN4, ARHGAP22, LRP5L, GGA3, PTBP3, RBM47, MBD4, FAM13A, KTN1,
TCEA1, KLHL12, NPAS3, SLC23A2, DENND4A, PWP2, INTS3, SMAD4, NNT, MDN1, ENTREP1, CDC50A, MALT1, TMEM43, SOCS1, MCM3AP-AS1, SCAMP1, TASOR2, KLHL3, ART3, ADAM9, NF1, GRB14, FZD3, ACTA2,
LDLRAD4, PMPCA, NAA35, CATSPERB, BCR, ZEB1, BACE1, TRIP11, DEPTOR, BICD1, DENND1B, GMPR2, VPS33B, SAP30L-AS1, CBX5, DNMT1, CUEDC1, LRP5, SLC29A2, JAKMIP2, GMIP, PTPRK, MTM1, HIPK2, CUL4A,
EXOC5, SMCO4, EIPR1, MOK, STAM2, SATB1, PDE8B, MCFD2, MAP3K7CL, HDGFL3, TNFSF15, CEP350, IQCK, UBE2E3, TMEM47, TBC1D2, PACRG, PHC1, UBE2E1, PMS1, CBX6, ENOSF1, NSUN6, TENM4, GRAMD2B,
CREB1, DYNC1I2, SLC2A10, TMEM135, PDK4, HEBP2, GABRP, RPRD1A, PREPL, IPO13, CASD1, NID2, ALDH18A1, POLI, CAPG, CSF1, POLDIP3, EIF3E, GORASP1, LRP6, TPCN1, PERP, EN1, ILF3, METTL3,
RRAGA, VPS13D, CUTC, GNA13, HSBP1, HEG1, ACOT11, PAXBP1, WWOX, SNORA21, SEC24D, PKD2, CLDN8, EEA1, GOLGA4, JRKL, PTPN4, RPGRIP1L, MED12, ARMCX2, SSH1, KCTD20, SLC27A6, AHCYL1, LTF
